Organism: Homo sapiens
Source: Harmonizome dataset PerturbAtlas Signatures of Differentially Expressed Genes for Gene Perturbations
Set type: gene perturbation
Association: gene-gene perturbation associations by differential expression of gene A following perturbation of gene B
Measurement: gene expression by RNA-seq

Increased expression (36):
UCHL1, ARHGAP24, ZCCHC14, IDI1, HMGCS1, INSIG1, KLF6, CD276, PPM1L, STARD4, ZBTB22, HMGCR, JUP, TP53INP1, LDLR, MYO15B, MVD, ZNF316, YPEL1, TET3, MXI1, RBM12, TSPAN11, VPS37B, DCAF16,
FASN, NR1D1, SLC35H1, FSCN1, PTPRN, C8orf82, RSL24D1, PNPLA7, HTRA1, NIPSNAP2, ZNF345

Decreased expression (29):
- PPP1R10 (protein phosphatase 1 regulatory subunit 10)
- HEG1 (heart development protein with EGF like domains 1)
- POFUT1 (protein O-fucosyltransferase 1)
- GXYLT1 (glucoside xylosyltransferase 1)
- HSP90B1 (heat shock protein 90 beta family member 1)
- PRIM2 (DNA primase subunit 2)
- HSPA5 (heat shock protein family A (Hsp70) member 5)
- SMURF2 (SMAD specific E3 ubiquitin protein ligase 2)
- JUNB (JunB proto-oncogene, AP-1 transcription factor subunit)
- BMPER (BMP binding endothelial regulator)
- PDIA4 (protein disulfide isomerase family A member 4)
- HSP90AA1 (heat shock protein 90 alpha family class A member 1)
- TXNIP (thioredoxin interacting protein)
- DOCK10 (dedicator of cytokinesis 10)
- MMS22L (MMS22 like, DNA repair protein)
- BTG2 (BTG anti-proliferation factor 2)
- SELPLG (selectin P ligand)
- CRELD2 (CRELD disulfide isomerase 2)
- CEMIP (cell migration inducing hyaluronidase 1)
- SPRED3 (sprouty related EVH1 domain containing 3)
- FAM111B (FAM111 trypsin like peptidase B)
- WDCP (WD repeat and coiled coil containing)
- HSPA14 (heat shock protein family A (Hsp70) member 14)
- KCNQ5 (potassium voltage-gated channel subfamily Q member 5)
- TUBA1B (tubulin alpha 1b)
- E2F2 (E2F transcription factor 2)
- CDCA7 (cell division cycle associated 7)
- GPN3 (GPN-loop GTPase 3)
- CDC25A (cell division cycle 25A)

Gene list: Perturb_15114_OE_UCHL1_SRP391900
OE perturbation targeting UCHL1 in primary fibroblasts cell (Study accession: SRP391900) (PerturbAtlas)
